Perturbed factor: NPAT (DataSet_03_200)
Organism: Homo sapiens
Source: KnockTF
Method: differential expression after knockdown or knockout of a transcription factor or cofactor; direction is not given

Most changed genes, in the source's order (500):
GDF15, H2BC11, UCA1, H2BC12, MCAM, H2AC11, IL7R, LIPH, CYP1B1, LAPTM5, H3C4, PSG5, CNN1, OR2B6, MYPN, SERPINB7, PTX3, FST, CYP1A1, TMEM40, MATN2, H1-0, BMPER, H2BC21, NPAT,
F2RL1, CA9, ESM1, FOS, PSG3, SERPINB2, NRK, CRYAB, CLDN1, MTHFS, SERHL, ATP1A3, SNAPC1, ZNF114, ACSL5, CRABP2, ARSI, GPR87, KRT81, H3C6, SYT16, LY96, ZNF185, THSD1, NBL1,
KCNRG, TMEFF2, SNORD113-4, APBB1IP, DPP4, MPP4, PGM5, H2AC17, PRR13, ELOVL2, NDUFB8, PRDM1, FOSB, PMAIP1, NPR3, HTR1D, HERC5, SCN9A, RELN, PLA2G4A, MN1, PSG1, IL1B, IGFBP2, MOSPD3,
CYP11A1, IL1RAPL1, RUNX2, CKB, PTPN22, AHRR, SLC38A3, GPX3, CD82, ARHGEF35, BCL3, NR4A2, DHRS3, CDRT15, DUSP5, H1-1, PORCN, ACTBL2, MDK, MAPK13, SYTL3, TMEM150A, GPRC5C, THBD, SVEP1,
QNG1, SLC16A12, TNFRSF10A, FZD4, LPXN, LAMB3, H2AC25, ALPK2, ALPP, SLC16A6, MUSK, SAMD15, COL8A1, CAMK2A, NUDT14, CRHBP, SRGN, PDGFA, SLC30A3, CD22, TMEM156, SNAI1, PRKCH, RPL22, DNAJC6,
SH2D1B, SLC37A2, TUBG2, ZNF43, BHMT2, PPP1R11, SAT1, PSTPIP2, PXK, RAET1E, CACNG7, PSG4, EGR1, VSNL1, ACSS3, SSX1, OCM, C19orf33, ZNF485, DOCK4, G0S2, LMOD1, SCML1, STOM, PNRC1,
NIBAN1, H2BC17, H2BC13, MIF4GD, SYCP2, AK5, TIMP4, PAGE2B, HKDC1, SRPX2, NR1D1, ALG12, CXCL16, CGB7, GLDC, GFRA1, LIF, ERC1, POM121L9P, IL18, NAALADL2, NR4A3, HFE, GLIS1, PTGS2,
RASSF5, SYS1, PGAP2, SNORD114-26, AQP12B, GPR137C, ZNF358, PLEKHA3, CACNA2D1, SEMA4G, GPR160, TMOD1, ABI3BP, MERTK, ZNF765, RP2, ZNF175, ST6GALNAC5, RAB27B, DLEU2, NCF2, NFATC4, NIPAL2, LRCH2, H3C10,
USP42, FBN2, MSC, ABHD4, AOX1, GNB3, ALDH1A3, H19, ADAMTS1, SEMA3D, TMSB15B, ANKRD39, SPINT2, ZFP36, HSPA4L, VEGFA, RPL36A, CORO1A, BCHE, PRR23A, CABLES1, MEGF6, FAM169A, SRF, FBF1,
TGFB1I1, ANGEL1, SPANXD, PMS2P4, LPAR6, CT47B1, ITGA6, FAM167A, JUND, LCAT, GOLGA8DP, PPP1R13L, ZNF268, LOXL4, RELB, CSTPP1, STS, VPS28, FBRS, OCM2, BTN3A2, SPOCD1, PDLIM7, NDUFS8, ZYG11A,
IQCK, KLF9, PODXL, ABCG2, MAMDC2, SGIP1, C1QL4, TMEM134, PRR14, APBB3, BOK, PELI1, DHRS4L2, RNF135, BMF, ZBTB45, PLXDC2, INSIG1, SEMA4F, RRM2B, GGA1, SH3TC2, SPRR2G, PTGFR, KLK6,
OR10G9, CCNYL1, ABCC3, NHSL2, CHRM4, JMJD8, BEND7, PRTFDC1, DNALI1, PGM2L1, LIMK1, ZNF718, ACTA2, APAF1, KRTAP10-9, TSPAN31, PGF, ARHGDIB, CEP170P1, PNPLA4, CBLN3, RPL10, KITLG, DDB2, MCM8,
HAS2, SLC16A13, CCL2, H2BC8, FANK1, H2BC5, RNF138, DSCC1, GGH, NXNL1, ALDH3B1, SLC6A9, DIO2, DGKI, PCDHB2, GALNS, IFITM3, DCLK1, RLIM, PGAP3, ITGA4, NINJ1, DOCK11, TCEA2, CYLD,
TP53TG1, LMBR1L, SLC6A15, RRAD, TAGLN, CPE, CUBN, POLQ, JARID2, TIPARP, C1RL, GRB14, ERMAP, NPAS4, GLIS2, CDK1, MIR27A, SOX7, HSP90AB3P, MTBP, CAMTA2, ENTPD5, DRAM1, DUSP18, P2RY11,
ST3GAL5, LZTR1, CCDC121, BGN, TCTN2, C11orf68, SIM2, RFPL3, LGMN, DPM3, CDON, COX17, SAMD9, TBC1D3B, PCDHGA1, PLGLA, DRC3, C1R, TLN2, SIDT2, COL6A3, NIT1, RAD23A, PTGR1, ANKRD36BP1,
SSH3, MIRLET7A2, SCLT1, GALM, KIAA1143, MPI, PYCR1, CLSPN, DYRK1B, GSTZ1, PM20D2, TJP2, MYBL2, KCNH1, ALG14, PRDM16, ZNF703, ZNF518A, H3C1, IDUA, H4C9, TOX, RAB11FIP1, MAL2, ARHGAP29,
ZDHHC12, MAP1A, TAPBPL, NECAP1, ENPP2, TCTN1, RAB13, SCD, GREB1L, SHANK1, TRIM36, NDUFA3, NUPR1, CCNJL, GPR137, REEP2, CEP152, ADRA1B, ZBTB43, GABBR1, NPTX1, HMGN2, ENTREP3, PSENEN, FBLN7,
RPL23A, CRTC1, GM2A, ZWILCH, CYRIA, RBM4B, MXD4, DAAM2, TSLIG3C, LHPP, SLC61A1, TMEM161A, ADA, TMEM53, BBLN, PEX39, TIRAP, RPSAP9, DZIP3, ZSWIM1, FRS3, NFKBIZ, PLCB4, LRRC15, FAM177A1,
CPA4, GPCPD1, VAMP1, CCDC138, RASGRP3, SEC31B, PDCD2L, ITGA11, CENPQ, NOTCH1, SERTAD1, MYBL1, DENND2D, PGM3, MANEAL, TBC1D17, POPDC3, GPRC5B, VPS4B, KRT10-AS1, ZNF619, ALOX5AP, COPS7A, SLC45A2, GDPD5,
LYPLAL1, SDC3, SHFL, RNF26, CEACAM19, SH2D4A, INPP5A, TKFC, LRRTM2, PLXNA2, PTPN18, TFEC, TRIM47, TRPC4, DHPS, ZBTB5, ODC1, TSKU, DHRS2, BHLHE40, ATXN1, DGAT1, USP2, RAP1GAP2, CFDP1
